LJP009 A375 24H-QL-XI-92-10
Homo sapiens, Enrichr library LINCS L1000 Chem Pert

Set type: genes differentially expressed after treatment with a drug or compound
Resource: https://clue.io/

Up-regulated or higher (58):
- ABCC3 (ATP binding cassette subfamily C member 3)
- AKR1C3 (aldo-keto reductase family 1 member C3)
- APOA1 (apolipoprotein A1)
- APOA2 (apolipoprotein A2)
- BEX4 (brain expressed X-linked 4)
- BZW2 (basic leucine zipper and W2 domains 2)
- C21orf91 (chromosome 21 open reading frame 91)
- CALCOCO2 (calcium binding and coiled-coil domain 2)
- CHMP1B (charged multivesicular body protein 1B)
- CTSL (cathepsin L)
- DDB2 (damage specific DNA binding protein 2)
- DDX17 (DEAD-box helicase 17)
- DHRS7 (dehydrogenase/reductase 7)
- DNAJC6 (DnaJ heat shock protein family (Hsp40) member C6)
- EGR1 (early growth response 1)
- ETV1 (ETS variant transcription factor 1)
- GAGE3
- GALE (UDP-galactose-4-epimerase)
- GDF15 (growth differentiation factor 15)
- GLRX (glutaredoxin)
- GNAI1 (G protein subunit alpha i1)
- GPX2 (glutathione peroxidase 2)
- GSTT1 (glutathione S-transferase theta 1)
- H2BC12 (H2B clustered histone 12)
- H2BC12L (H2B clustered histone 12 like)
- H2BC5 (H2B clustered histone 5)
- HMOX1 (heme oxygenase 1)
- KRT19 (keratin 19)
- KRT8 (keratin 8)
- KYNU (kynureninase)
- MAP1B (microtubule associated protein 1B)
- MID1 (midline 1)
- MVP (major vault protein)
- NIPSNAP1 (nipsnap homolog 1)
- NRIP1 (nuclear receptor interacting protein 1)
- ORAI3 (ORAI calcium release-activated calcium modulator 3)
- PROM1 (prominin 1)
- PRSS21 (serine protease 21)
- PTN (pleiotrophin)
- RBKS (ribokinase)
- REXO2 (RNA exonuclease 2)
- RNF128 (ring finger protein 128)
- S100A4 (S100 calcium binding protein A4)
- SELENOP (selenoprotein P)
- SLC67A1 (solute carrier family 67 member 1)
- SOCS2 (suppressor of cytokine signaling 2)
- SOX9 (SRY-box transcription factor 9)
- SQSTM1 (sequestosome 1)
- SRPX (sushi repeat containing protein X-linked)
- TMEM135 (transmembrane protein 135)
- TNFRSF10B (TNF receptor superfamily member 10b)
- TOX3 (TOX high mobility group box family member 3)
- TP53 (tumor protein p53)
- TPP1 (tripeptidyl peptidase 1)
- TXNRD1 (thioredoxin reductase 1)
- WFDC1 (WAP four-disulfide core domain 1)
- ZMAT3 (zinc finger matrin-type 3)
- ZW10 (zw10 kinetochore protein)

Down-regulated or lower (93):
- AQP3 (aquaporin 3 (Gill blood group))
- ARL6IP1 (ARL6 interacting reticulophagy regulator 1)
- ASPM (assembly factor for spindle microtubules)
- AURKA (aurora kinase A)
- BASP1 (brain abundant membrane attached signal protein 1)
- BIRC5 (baculoviral IAP repeat containing 5)
- CCNA2 (cyclin A2)
- CCNB2 (cyclin B2)
- CCNF (cyclin F)
- CD24 (CD24 molecule)
- CDC20 (cell division cycle 20)
- CDH1 (cadherin 1)
- CDK1 (cyclin dependent kinase 1)
- CENPA (centromere protein A)
- CEP55 (centrosomal protein 55)
- CKS2 (CDC28 protein kinase regulatory subunit 2)
- CLPX (caseinolytic mitochondrial matrix peptidase chaperone subunit X)
- COL1A2 (collagen type I alpha 2 chain)
- COL5A2 (collagen type V alpha 2 chain)
- COL6A3 (collagen type VI alpha 3 chain)
- CPA3 (carboxypeptidase A3)
- CRELD2 (CRELD disulfide isomerase 2)
- CSTA (cystatin A)
- DBF4 (DBF4-CDC7 kinase regulatory subunit)
- DCK (deoxycytidine kinase)
- DLGAP5 (DLG associated protein 5)
- DNAJC9 (DnaJ heat shock protein family (Hsp40) member C9)
- DTL (denticleless E3 ubiquitin protein ligase adapter)
- DUT (deoxyuridine triphosphatase)
- EBP (EBP cholestenol delta-isomerase)
- ECT2 (epithelial cell transforming 2)
- F3 (coagulation factor III, tissue factor)
- FABP5 (fatty acid binding protein 5)
- FCER1A (Fc epsilon receptor Ia)
- FCGRT (Fc gamma receptor and transporter)
- FGFBP1 (fibroblast growth factor binding protein 1)
- FGFR1 (fibroblast growth factor receptor 1)
- FHL1 (four and a half LIM domains 1)
- FSTL1 (follistatin like 1)
- GINS1 (GINS complex subunit 1)
- GINS2 (GINS complex subunit 2)
- GRWD1 (glutamate rich WD repeat containing 1)
- GTSE1 (G2 and S-phase expressed 1)
- H2BC8 (H2B clustered histone 8)
- HELLS (helicase, lymphoid specific)
- HMGB2 (high mobility group box 2)
- HOPX (HOP homeobox)
- HSPA8 (heat shock protein family A (Hsp70) member 8)
- JCHAIN (joining chain of multimeric IgA and IgM)
- KIF11 (kinesin family member 11)
- KIF14 (kinesin family member 14)
- KIF20A (kinesin family member 20A)
- KIF23 (kinesin family member 23)
- KPNA2 (karyopherin subunit alpha 2)
- LMNB1 (lamin B1)
- LSM5 (LSM5 homolog, U6 small nuclear RNA and mRNA degradation associated)
- LTF (lactotransferrin)
- MAD2L1 (mitotic arrest deficient 2 like 1)
- MCM5 (minichromosome maintenance complex component 5)
- MSMB (microseminoprotein beta)
- NDC80 (NDC80 kinetochore complex component)
- NETO2 (neuropilin and tolloid like 2)
- NPY (neuropeptide Y)
- NR2F2 (nuclear receptor subfamily 2 group F member 2)
- NUSAP1 (nucleolar and spindle associated protein 1)
- PBK (PDZ binding kinase)
- PCLAF (PCNA clamp associated factor)
- PHTF2 (putative homeodomain transcription factor 2)
- POLE2 (DNA polymerase epsilon 2, accessory subunit)
- PRC1 (protein regulator of cytokinesis 1)
- PXMP2 (peroxisomal membrane protein 2)
- RBM3 (RNA binding motif protein 3)
- RFC2 (replication factor C subunit 2)
- RGS2 (regulator of G protein signaling 2)
- RPL37A (ribosomal protein L37a)
- RRM2 (ribonucleotide reductase regulatory subunit M2)
- RTN1 (reticulon 1)
- SLC16A1 (solute carrier family 16 member 1)
- SMC4 (structural maintenance of chromosomes 4)
- SNRPA1 (small nuclear ribonucleoprotein polypeptide A')
- SPARC (secreted protein acidic and cysteine rich)
- STMN1 (stathmin 1)
- TACSTD2 (tumor associated calcium signal transducer 2)
- TFPI2 (tissue factor pathway inhibitor 2)
- TM2D3 (TM2 domain containing 3)
- TMPO (thymopoietin)
- TNFSF10 (TNF superfamily member 10)
- TNNT1 (troponin T1, slow skeletal type)
- TNS1 (tensin 1)
- TOP2A (DNA topoisomerase II alpha)
- UBE2C (ubiquitin conjugating enzyme E2 C)
- YKT6 (YKT6 vesicular SNARE protein)
- ZNF22 (zinc finger protein 22)
